Organism: Homo sapiens
Source: Enrichr library LINCS L1000 Chem Pert
Set type: genes differentially expressed after treatment with a drug or compound
Resource: https://clue.io/

Up-regulated or higher (128):
CROCC, GHR, ATP6V1E1, RPP38, ERGIC3, GAPDH, CLN3, TP53, PKP3, HES1, AKR1C2, DUSP22, AGPAT2, SMC1A, ACOX1, DCUN1D4, NPAT, DMAC2L, ABCC3, MAPRE3, EPHX2, XYLB, AURKB, FUT1, RAD51C,
ARHGEF3, NPEPL1, CASP1, ANKRD12, FBL, PLSCR2, CA14, ASRGL1, ISYNA1, PLXDC1, LIMK1, AHNAK, GLRA3, SZRD1, TAF1A, ADCY2, DBH, AASS, CDC40, GRN, APOE, ERLIN1, PBX1, KIAA0753, PMEPA1,
DNAI2, ADRA1A, HLF, GNAI3, ADH5, GTSE1, ABR, LAP3, PMM2, EZH1, WNT7A, SLC29A1, WSB2, RFPL2, ATP2C1, COL1A1, EP300, ARIH2, CCND2, BCL7C, CACNA1D, IGHM, XPNPEP2, ERBB3, JUN,
KRT12, KCNJ1, HDC, CD81, AZGP1P1, MEIS3P1, LOXL1, ATP5F1D, AP3S2, DYNC1LI1, CFDP1, CASKIN2, WASHC3, TANK, DSE, CCL25, EDA, RAD50, DNMT3L, CYP2R1, TSPOAP1, RGS5, CYP2J2, ERG, TAF4,
DST, ARID1A, ZNF83, ILK, CD40, SOX11, C5, MAIP1, CBLL1, GAA, CCR3, GFI1, PLXNA1, PTK2B, LST1, GAS2, JPT2, BNC2, KHSRP, TJAP1, HOXA11, CCDC25, XK, RFX1, NKAPD1,
LONP2, CRIM1, SLC25A46

Down-regulated or lower (171):
DEGS1, HTR3A, GRK3, IDH3G, PRRC2C, DAXX, CDKL5, TOMM34, COX7B, ENOPH1, NENF, STAT5B, NISCH, C2CD2, COL10A1, LHCGR, CDC14A, CEP85, P2RY2, IL6ST, APOOL, RUVBL1, IGFALS, ADAMTS7, P2RY14,
PSME2, CSGALNACT2, CLINT1, IL1R1, HFE, BCLAF1, BRF2, CD86, BICD2, BTN3A1, CROCCP3, EPRS1, ACSBG1, CDH18, MYL9, H2BC5, CALM1, CLEC5A, SATB1, ATP5MJ, CD164, ABCE1, MTMR4, CPOX, CTSE,
KRIT1, CAPNS1, ZC2HC1C, ARHGEF40, DECR2, BHLHE40, PIK3R4, APPBP2, ACTB, COL5A1, PLPP1, CD24, ITGA10, KCNB2, ID4, CASP10, LAGE3, GLI2, GPR161, CDC16, PRKACA, ZNF451, GMIP, CACNB1, DCUN1D4,
ARHGDIB, FXYD3, RADX, CASK, DUSP3, GPLD1, EPHA4, LINC00652, CRCT1, FGFR2, GUCA2B, FUBP1, FERMT2, CPS1, CNOT8, CFAP410, ATP8B2, POLG2, CUL9, RPN1, TMEM106C, EID1, COPE, EXOSC2, DNPH1,
C2, ELF4, ADAR, LOC100134713, CALU, DNASE2, ANKLE2, HROB, CLN3, COPZ1, DCP1A, ETF1, CES3, RRN3, DLEC1, DRP2, LSR, NRF1, TEAD3, TRIM2, LPCAT4, NUP133, ASAP3, CTAG2, FGF18,
ASB1, ANAPC5, AMD1, WSB1, ANKHD1, LRRC41, DRD1, GFI1B, AJAP1, TFDP1, KDSR, COX7A2, ALDH7A1, NET1, GHRHR, FCAR, EIF4G1, NRCAM, GINS2, NRSN2, ADAM5, AMACR, ACTR5, ANGPTL4, ADCY9,
IDH1, CCDC40, CEACAM3, NUMA1, OXCT1, BBS10, DBN1, CIC, CD84, GABRA5, GPATCH3, SNX6, CCDC33, CAPRIN1, ARMC8, CD47, OGDH, CNIH1, AP2B1, KAT2B, APAF1

Gene list: CPC006 PC3 24H-parthenolide-20.0
